Organism: Homo sapiens
Source: Enrichr library LINCS L1000 Chem Pert
Set type: genes differentially expressed after treatment with a drug or compound
Resource: https://clue.io/

Up-regulated or higher (91):
ATP6V1E1, PMM2, CCNA2, PTGDR, NALF2, AURKA, AVEN, AQP1, CD81, CLN3, PPFIBP1, EP300, STIMATE, IDUA, CAP2, CHD4, EHD2, CTTN, SMC1A, DDX18, NAXD, C6orf15, JPT2, FOXC2, BTN3A2,
MELK, CANT1, CFH, DENR, IFNGR1, CHMP1B, DNTTIP2, CDC14A, CYP1A2, LAMB4, SLC26A1, GYS1, STX1A, CLEC16A, AAK1, CDHR1, B3GALT1, ATRX, AAGAB, CDT1, ITGB3, DHX9, CLDN7, NRF1, EMILIN1,
ANKRA2, IL17RC, ANP32E, FOXM1, DSG2, CAV1, ADCYAP1, CAPRIN1, L1CAM, IGHM, PHGDH, ERG, RENBP, DICER1, HSPH1, TMT1A, AMZ2, EPS15, DTL, ALDH1L1, TCF3, GRIN1, EIF4B, PKLR, CCKBR,
ITGA4, ANKRD12, HOMER2, PSRC1, PTK2B, FBXW10B, BATF, CGREF1, HSP90B1, CDK16, COPZ2, TBC1D1, DNAJC6, APOBEC3A, ERLIN1, MTCL1

Down-regulated or lower (78):
GATA3, EYA2, CREB3L1, DTNA, MRPL19, XBP1, RXYLT1, CASP2, LIMCH1, DAG1, TMEM242, GNPAT, IGFBP1, EPHA3, B4GALT1, HS3ST1, ZNF451, CCDC59, CXCR5, SMNDC1, ZSCAN2, NR3C2, GZMA, HLA-DRA, BCL2,
MBD2, EIF4A1, CALM1, ZSCAN18, CNOT4, BMP1, NRAS, COBLL1, URI1, C11orf71, ATF7IP, CHAT, TPD52L2, B3GALT2, CCNH, DDX5, IL1R1, CABIN1, EXTL1, EPAS1, CEACAM3, TNFRSF25, APOBR, AP3S2, NR3C1,
EPB41L2, FBXO9, AMPH, LOC100499177, BZW1, LEPR, DDX18, LPGAT1, ZWILCH, DLGAP1, SESN1, SYK, NR5A1, ABHD2, TNIP1, PAIP1, DPP6, RAB11FIP2, EFCAB11, ABLIM1, EIF1AX, GART, LAMB1, LDAH, AGL,
ARF1, CYP3A43, GRM2

Set: CPC006 SKM1 6H-7b-cis-10.0
